# FZD8 knockdown 96h HEPG2

Organism: Homo sapiens
Source: Enrichr library L1000 Kinase and GPCR Perturbations
Set type: genes differentially expressed after knockdown, knockout, mutation or overexpression of the named gene
Resource: https://clue.io/

Up-regulated or higher (300):
CD1C, CCZ1, SLC39A1, SH2D3C, BTRC, GATC, PDE6A, RNF19A, LPAL2, UPK2, KANSL3, STRN, FFAR3, RLBP1, PNLIPRP2, TBR1, GPX5, LOC100131298, PPARA, GFER, SLC49A3, ATXN3, KIR2DL1, TRPM6, MYO7B,
CRLF2, FAM90A1, DLG2, SAGE1, PARN, TNFRSF8, NPVF, DLGAP1, PPBPP2, MAP1A, MIP, ZNF280B, ROS1, POU6F2, PLA2G2F, SLC24A2, PRSS21, H3C2, ALDH7A1, CDH3, ACACA, IDS, USH2A, PCSK2, SCRT1,
PAPSS2, NPM1, KIR2DL4, LILRA1, MAPKAPK5-AS1, DSTN, LHCGR, CTRC, WDR7, RPGR, PI15, PRPS1L1, SPIDR, CA7, ZCCHC10, PRMT8, GPC1, KRTAP5-9, GEMIN8, TLR2, HERC4, GHSR, FUT9, INSL5, CACNB1,
GPR88, COX11, MBTD1, MRAS, MSMB, LCN2, ZNF322P1, NEUROG1, DRICH1, OSGIN2, TDG, ITGA5, PPP1R37, GPR4, KCND3, MAGEB4, ZNF839, UPF1, USP46, ATF7IP, PLA2R1, NPY2R, EPB41, BIRC3, TAS2R3,
EFHC2, DIPK2B, ZNF287, NBR1, ICOSLG, LOC647070, PIAS2, KLHL35, FKBP4, RASGRF1, SPATA1, KIAA0753, ZNF557, GPR68, SMAD2, EMP1, SQOR, CDKL5, GPLD1, TP53AIP1, EML2, ZNF440, HLA-DRB4, CSH1, RPL30,
SP140L, PRKAG2, GP5, IKZF1, PSG4, OTUD7B, CRACDL, MMRN2, TBX6, ELOVL5, NXPH3, RBBP7, ZNF471, ZNF221, EHHADH, SMIM2, ZNF10, GGCX, NAP1L3, ACVRL1, SLC18A1, CHAT, ZNF408, KRT38, OSBPL7,
CNGA3, GEMIN2, INSL6, RS1, GRPEL1, KLF8, ACOX1, AKT2, COQ8B, RRN3P1, XPO1, ZNF460, XIAP, LRTM1, NEUROG3, ACSL4, KIAA0509, LOC100130331, BCO1, PKD1L1-AS1, TBL1Y, RBM15, NPY1R, IL12B, PTPRN2,
ZNF613, SLC6A11, MCF2, CACNA1E, FZD9, VPS13D, INSIG1, HCRTR2, TRIM23, NPAS2, GPR75, ANGPT1, DSTNP2, RIOK3, ACKR2, HHLA2, NXPH4, UBFD1, LMAN1L, GAST, CD1A, TAAR2, KIR2DS1, IL12RB1, TMEM74B,
B3GALNT1, MYOM1, NR2C2, RAB9A, CBL, ADAM28, NEK9, CSF1, CRYGA, KIR2DS4, NMI, ATP2B3, RPL13, ADGRB3, PCDHA5, PHEX, PBOV1, ERCC4, ASMTL-AS1, SLC1A3, LAMB4, NUDT21, PIN4, LIMK2, FGF21,
SCN8A, ATP1A2, LLPH, RRAGB, HSPB3, CXCR5, UFC1, STX8, LGI1, LRP2BP, ESRRB, ELP6, CEP295, AZGP1, TNNI3, GJA5, MAGIX, WNT3, FLJ20712, DUSP21, HSPB6, APAF1, CINP, AJAP1, TUB,
UBC, NDUFAF5, PPY, UBE2B, RSU1, TMEM144, DCTN4, LOC220077, IL9R, FEZF2, MLLT1, TEX41, GNAT2, SCAND2P, HS6ST1, ALOXE3, CYP2A7P1, DENND2A, RGS20, BBS7, RBFOX1, NF2, AFF4, DBF4B, ERCC6L,
FLJ11292, LINS1, ERO1B, MAPK8IP1, PDZD2, NEU3, ZFAND3, UBA6, ATP8B3, PRR34, GRID2, RAB8B, GRM5, ERN1, B3GALT1, PMFBP1, OR3A1, ZW10, MTHFR, RANBP1, ANKRD40, OR7C1, SLC7A2, BPNT1, ATN1

Down-regulated or lower (300):
AAR2, AARSD1, ACADS, ACTR1B, ADGRE5, AKR7A3, AP5S1, ARAP2, ARHGAP32, ARHGEF11, ARID3A, ARID3B, ASXL2, ATG12, ATP6V0A4, B3GALT5, B4GALT2, B4GALT7, BMP1, BMS1, BORCS6, BTK, C1orf159, CACNG4, CAMK2A,
CAV3, CCDC25, CCDC85C, CCDC93, CD27, CDC25A, CDC42BPA, CEMIP2, CENPO, CES2, CFAP410, CFL1, CHAF1B, CHD8, CHRNE, CHST3, CIAPIN1, CNGA1, COIL, COPS7B, CORO7, COX16, CRY2, CTDSP1, CUEDC1,
CXADR, CZIB, DAB1, DALRD3, DCAF7, DCAF8, DDR1-DT, DDX46, DLGAP4, DNAAF5, DNAJC12, DNASE1, DNM1, DNPEP, DRG2, DUS2, DYRK2, E2F4, EDN1, EDNRB, EIF2AK1, ELOVL1, EMILIN1, EML1, ENDOU,
ESPL1, EVX1, EXOSC9, FAM149A, FAM182A, FAM186A, FAM222B, FAM234B, FASTKD2, FAT1, FER1L4, FGF3, FGF8, FGFR1, FLJ42627, FMO6P, FRAS1, FUBP1, GALR2, GDPD3, GFOD2, GFOD3P, GIPC1, GIT1, GLRA1,
GP6, GPR20, GRHPR, GRINA, GRTP1, GSTM1, GTF3C1, GTPBP3, GYPB, H2AX, H2BC10, H2BC3, HADHB, HAND2, HCN2, HDAC7, HIF1A, HNRNPA1, HTT, IDH1, IFI35, IFT81, IGF2-AS, IGHG1, INTS1,
INTS15, KCNA4, KCNJ5, KCNQ4, KCTD2, KDELR3, KIAA1614, KIAA1661, KIF18B, KIFC3, KIT, KLK12, KPNA3, LARP4, LIMK1, LINC00652, LINC01565, LMCD1, LMX1B, LOC100507424, LRRC8E, LTB4R, LYRM2, MASP1, MED8,
MED9, METTL1, METTL13, METTL3, MINK1, MNAT1, MPZL1, MRTO4, MTHFSD, MYLK3, MZB1, N4BP3, NAA40, NAGA, NKX3-2, NKX6-1, NME1, NOL6, NPAS1, NRSN2, NSMCE4A, NUDCD3, NUDT7, OPA1, OPRL1,
OR2H2, ORC5, OS9, OXA1L, P3H1, P3H4, PAK6, PAPOLG, PCBP2, PCDHGA11, PEG10, PGAM2, PGRMC2, PIP4K2C, PITX3, PLCG1, PLEKHG6, PLIN2, PLPPR2, POFUT2, POU6F1, PPFIA4, PPM1D, PPP2R5A, PRSS22,
PSMD11, PSME3, PTGER3, PTH1R, PTPA, R3HDM1, RABL3, RAD54B, RANBP10, RASGRP2, RASL10A, RAX, RBP3, RECQL4, REXO4, RIT1, RNF126P1, RNF40, RPAP3, RPIA, RPS20, RPS23, RPS4Y1, RPS6, RTEL1,
RUFY3, SAFB, SASH1, SCMH1, SCN5A, SERGEF, SGSM3, SHBG, SIM1, SIX5, SLC13A3, SLC17A3, SLC1A5, SLC26A10P, SLC2A11, SLC34A1, SLC4A2, SMARCA1, SMG5, SMO, SNRNP70, SNRPD1, SNX11, SORBS3, SRRT,
SRSF6, ST8SIA4, ST8SIA5, STIM1, STK38, SYP, SYT12, TAOK2, TATDN2, TBC1D17, TBKBP1, TCF15, TEAD3, TEX10, THNSL1, TIMM23, TJAP1, TM7SF2, TMEM11, TMEM43, TMEM50A, TMEM8B, TNK2, TOM1, TOP3A,
TRIB1, TRIB3, TUBA3D, TUBD1, TUSC2, TYRO3, UBAP2, UBE2O, UBXN6, UPF3B, VASH2, VWA1, WAC, WDR59, YEATS2, ZBP1, ZBTB14, ZFHX3, ZFHX4, ZMYM3, ZNF3, ZNF556, ZNF606, ZNF75D, ZSCAN16
